LANCL1
Homo sapiens, Harmonizome dataset CM4AI KOLF21J CRISPRi Gene Perturbation Atlas

LanC lantibiotic synthetase component C-like 1 (bacterial). This gene encodes a loosely associated peripheral membrane protein related to the LanC family of bacterial membrane-associated proteins involved in the biosynthesis of antimicrobial peptides. This protein may play a role as a peptide-modifying enzyme component in eukaryotic cells. Previously considered a member of the G-protein-coupled receptor superfamily, this protein is now in the LanC family. Multiple alternatively spliced variants, encoding the same protein, have been identified. [provided by RefSeq, Nov 2008] (NCBI Entrez Gene Database, 10314)

Set type: gene perturbation
Association: gene-gene perturbation associations by differential expression of gene A following perturbation of gene B
Measurement: gene expression by RNA-seq

Increased expression (221):
GPR55 WT1 MTTP PAX3 PAX6 OLIG3 LILRB4 LILRB5 SIGLEC7 LRG1 CASP4 HORMAD2 OR52H1 SERPINA11 CELF3 SPINK4 TSGA13 PDYN EPPIN TM4SF5 GLYAT GRIA2 GYPB S100A1 MRO
LBX2 ATOH7 SPACA3 MYL2 CYP4A22 TPRX1 KRTAP4-8 C8orf74 ANKK1 GPR21 ALPK2 SP7 TRIM77 CACNG1 GNAT3 SMIM5 OCSTAMP MAGED4 CYP4B1 MAP3K7CL ETDC STING1 GPX6 CLDN14 RCVRN
HTRA4 SPRR2A TBC1D3B ZNF729 GRAP VSIR CFAP157 FAM240A LRRC8C-DT NHERF4 C8orf90 MDFIC2 SMIM31 MYMK CFAP107 H2BW1 OR52E4 GATA5 LOC114841035 DNASE2B OR8D4 CLDN2 PTPRH RHOXF2 HNF4A
SLC6A18 LAX1 ADGRG1 SLC12A3 GATA4 TBC1D9 CSAG3 DYNAP HNF1A SAA4 MS4A13 EXOC3L4 GJD2 DNAJC5B TWIST1 HS3ST6 GLT1D1 F2RL3 COX6A2 RSPH10B MUC13 ISL2 SEC14L3 TEKT5 CALR3
COL6A5 TMEM207 WFIKKN2 VAX1 PCDHGB2 PALMD LRRC43 ERICH4 KCNA6 SYN2 TNR IL9R SLC4A1 WNT4 CLEC18B CLEC18A EOMES GOLGA8N OR52N4 EIF4E1B DMRTB1 CRTAM ADAM18 LAMB3 CPA1
TG TF AGAP2 PLA2G12B CRHBP DLX5 DCT POU4F1 BMX SLFN12L KIF4B ZNF534 SLITRK6 CLCA1 SSX1 ERP27 HEPACAM DMTN GCM2 PPY RUFY4 OR13A1 RAB7B TRPM8 PDCD1
PHOSPHO1 CHRM4 POTEI ZC2HC1B KCNC2 CCDC152 CHRFAM7A PRDM7 RAMACL CSKMT SESN3 CCDC88C HS3ST5 HNRNPA1L2 CUL1 PPFIBP1 NIBAN3 BCL2L2 NPB PDXDC1 SLC15A5 LTN1 ZNF629 WNK3 RNF135
BABAM2 BNC2 USF2 ACSM1 ART1 GABRB3 PLCXD3 FRMD7 NDUFA2 ZNF335 EPHX1 ZNF101 WRN MAP9 KIF12 CHRNA10 TTLL13 FKBP6 GGTA1 NHLRC1 TEX29 ARMC9 PASD1 ACTG2 KRT86
TNFRSF18 ANP32B HSPA12B CDKL5 EMC1 TMEM154 SNAP47 ANKRD36B ANGEL1 MPND BUD23 FIG4 VAMP8 MELTF SYNPR SYNJ2BP SRSF9 CHST3 BATF3 BRCA2 IGSF11

Decreased expression (102):
- RAPSN (receptor associated protein of the synapse)
- COL7A1 (collagen type VII alpha 1 chain)
- FGF4 (fibroblast growth factor 4)
- F11 (coagulation factor XI)
- ZNF436 (zinc finger protein 436)
- PCDHA7 (protocadherin alpha 7)
- ROPN1B (rhophilin associated tail protein 1B)
- PNLIPRP1 (pancreatic lipase related protein 1)
- KCNH3 (potassium voltage-gated channel subfamily H member 3)
- IRF2-DT (IRF2 divergent transcript)
- CD8B (CD8 subunit beta)
- PROZ (protein Z, vitamin K dependent plasma glycoprotein)
- APOBEC3G (apolipoprotein B mRNA editing enzyme catalytic subunit 3G)
- SLC5A8 (solute carrier family 5 member 8)
- NUPR1 (nuclear protein 1, transcriptional regulator)
- RIIAD1 (regulatory subunit of type II PKA R-subunit domain containing 1)
- H4C12 (H4 clustered histone 12)
- C3orf22 (chromosome 3 open reading frame 22)
- CSMD3 (CUB and Sushi multiple domains 3)
- GPRASP3 (G protein-coupled receptor associated sorting protein family member 3)
- LRRC10B (leucine rich repeat containing 10B)
- EPX (eosinophil peroxidase)
- MOGAT3 (monoacylglycerol O-acyltransferase 3)
- F2 (coagulation factor II, thrombin)
- SFRP4 (secreted frizzled related protein 4)
- TRPC5OS (TRPC5 opposite strand)
- CFAP74 (cilia and flagella associated protein 74)
- WDR64 (WD repeat domain 64)
- MPV17 (mitochondrial inner membrane protein MPV17)
- LDHD (lactate dehydrogenase D)
- NCAPH (non-SMC condensin I complex subunit H)
- PDE6G (phosphodiesterase 6G)
- SFT2D3 (SFT2 domain containing 3)
- FMO3 (flavin containing dimethylaniline monoxygenase 3)
- ADRA2B (adrenoceptor alpha 2B)
- REX1BD (required for excision 1-B domain containing)
- SCARF1 (scavenger receptor class F member 1)
- CAAP1 (caspase activity and apoptosis inhibitor 1)
- ZNF362 (zinc finger protein 362)
- NR1I2 (nuclear receptor subfamily 1 group I member 2)
- GVQW3 (GVQW motif containing 3)
- COL5A1 (collagen type V alpha 1 chain)
- TIGD1 (tigger transposable element derived 1)
- EFCAB8 (EF-hand calcium binding domain 8)
- ENOX1 (ecto-NOX disulfide-thiol exchanger 1)
- ZDHHC5 (zDHHC palmitoyltransferase 5)
- FLOT2 (flotillin 2)
- FBXL22 (F-box and leucine rich repeat protein 22)
- RASL11A (RAS like family 11 member A)
- NFIX (nuclear factor I X)
- CHD6 (chromodomain helicase DNA binding protein 6)
- CD300A (CD300a molecule)
- KPNA7 (karyopherin subunit alpha 7)
- TTYH3 (tweety family member 3)
- TTC9 (tetratricopeptide repeat domain 9)
- VN1R1 (vomeronasal 1 receptor 1)
- SMIM17 (small integral membrane protein 17)
- SYT2 (synaptotagmin 2)
- MLLT11 (MLLT11 transcription factor 7 cofactor)
- SLC49A4 (solute carrier family 49 member 4)
- PRRT2 (proline rich transmembrane protein 2)
- LANCL1 (LanC like glutathione S-transferase 1)
- CAGE1 (cancer antigen 1)
- MGMT (O-6-methylguanine-DNA methyltransferase)
- CAND2 (cullin associated and neddylation dissociated 2 (putative))
- PEG10 (paternally expressed 10)
- GNAO1 (G protein subunit alpha o1)
- TICAM1 (TIR domain containing adaptor molecule 1)
- MGAM (maltase-glucoamylase)
- MAEA (macrophage erythroblast attacher, E3 ubiquitin ligase)
- TMPRSS4 (transmembrane serine protease 4)
- ADIRF (adipogenesis regulatory factor)
- CCDC177 (coiled-coil domain containing 177)
- BAG2 (BAG cochaperone 2)
- TMEM179 (transmembrane protein 179)
- INHBE (inhibin subunit beta E)
- ZNF804B (zinc finger protein 804B)
- RAMP1 (receptor activity modifying protein 1)
- METTL14 (methyltransferase 14, N6-adenosine-methyltransferase non-catalytic subunit)
- YY2 (YY2 transcription factor)
- ENOPH1 (enolase-phosphatase 1)
- RAB5A (RAB5A, member RAS oncogene family)
- PRRC1 (proline rich coiled-coil 1)
- EMID1 (EMI domain containing 1)
- PCSK9 (proprotein convertase subtilisin/kexin type 9)
- FGFRL1 (fibroblast growth factor receptor like 1)
- GEMIN4 (gem nuclear organelle associated protein 4)
- HEBP2 (heme binding protein 2)
- WDR4 (WDR4 tRNA N7-guanosine methyltransferase non-catalytic subunit)
- SF3B1 (splicing factor 3b subunit 1)
- EIF6 (eukaryotic translation initiation factor 6)
- PSMA1 (proteasome 20S subunit alpha 1)
- ATXN1 (ataxin 1)
- MSTO1 (misato mitochondrial distribution and morphology regulator 1)
- SFI1 (SFI1 centrin binding protein)
- TRIAP1 (TP53 regulated inhibitor of apoptosis 1)
- TMEM196 (transmembrane protein 196)
- PSMB6 (proteasome 20S subunit beta 6)
- SRGAP2C (SLIT-ROBO Rho GTPase activating protein 2C)
- MMADHC (metabolism of cobalamin associated D)
- KLHDC2 (kelch domain containing 2)
- GIPC1 (GIPC PDZ domain containing family member 1)
